Gene set: A549 GANDOTINIB 10UM 24H
Species: Homo sapiens
Database: Enrichr library Sciplex Drug Perturbation Signatures 2025
Set type: genes differentially expressed after treatment with a drug or compound
Resource: https://jaspar.elixir.no/

Up-regulated or higher (498):
GNPDA1, MED29, ST3GAL1, PIK3R4, ADAR, DNAH14, FRS2, HUWE1, AKR1B10, AGO2, PTGS2, CPNE4, EIF2S3, ATP5MK, LARP1, RPS4X, PPM1G, METAP1D, RFX3, ORAI2, ZNF106, RAB7A, SLC2A1, ARHGAP35, TMTC2,
HSPA9, FAM120A, SLC39A14, ANP32B, DUSP16, RPLP0, SEC14L1, ARFGEF2, NUDCD3, TYW1B, EIF3A, CAMKMT, WWC1, RPL3, RPL26, NAA25, RPS17, PRPSAP2, CMBL, TMCO1, WAPL, MBOAT7, RFX7, GTF2F2, ZFP36L1,
FTH1, COX8A, CASP8, ASPH, PRKDC, PTER, PABPC1, GOLGA4, COX4I1, MAP1B, GXYLT1, ATP5MJ, CEACAM6, LAPTM4B, FAM107B, PLP2, RPS7, MRPL13, TMED3, CD46, ATP5F1B, NPM1, MTPN, PDCD6IP, SCD,
LRMDA, CEMIP2, TNPO2, AGR2, DGKD, POLR1A, CTBP2, SPTBN1, ZKSCAN1, HRNR, LMAN2, GAPDH, URB1, FBXO22, POLR2A, CST3, SLC38A1, PTPRA, S100A6, RPSA, CEP290, NONO, KLHL42, ZFAND5, TUFM,
RC3H2, PKM, ELOF1, PPP1R10, RNASEH1, GPS2, CCDC88A, CPLX2, RPL37A, TFRC, RPL13A, ALDH3A1, RPLP2, ACYP2, FNBP4, RTN3, IPO7, EIF3I, RPS3, GALNT2, KIDINS220, RPS11, DHX57, LRP6, SGCD,
VCP, RTN4, TNFRSF10A, MYOF, UTP20, CAVIN1, DNAJC5, NR6A1, AHNAK2, COA1, WASL, MYO9B, YARS1, GALNT15, MON2, RPS2, RPL31, HNRNPLL, CD44, ST3GAL2, RPS27L, LAMC1, LAMB1, ZFAND3, RPL4,
PHB1, SCAMP3, RPL15, IGFBP4, LRRC58, FRMD5, CASK, HMGA1, ATP5F1E, UBR2, SAMD8, RPS19, RPL12, AFF4, UBB, SOS1, TTC3, ZNF280C, LOC112694756, SLC4A2, PTPRJ, TMX1, WNT7B, AKR1C2, BCAP31,
NAP1L1, ENAH, VIM, KIF21A, RPL14, TBC1D5, RPL38, NAV3, CCT3, RPL27A, RPL32, MTDH, ITGB1, SEMA3A, PLEKHA5, GTF3C1, BRI3BP, RPL37, DNM3, SMOX, ANKRD12, PRAG1, FAF2, HSP90B1, ZFP64,
MRPS34, RPS15, KPNB1, MDM2, SEC62, PLOD2, DPY19L1, DOCK8, BPTF, GOLGB1, CNOT1, TNFRSF10B, NBEAL1, NTN4, DNAJC7, RPS24, NPAS2, WWTR1, WDFY1, EEF2, BSG, SPINT2, SMIM44, TESC, GPAT3,
RPL10A, PFN1, P3H4, CXCL5, SMG1, EEF1A1, PLPP2, ASCC1, NUFIP2, TOB1, PDIA4, MAP2K1, ANK2, PDHX, CALR, ATP6V1D, HSPA5, MTHFD2, RPL19, R3HDM1, CLU, DENND4A, NEDD9, EREG, HNRNPA1,
RPL28, TLE1, TANGO6, RPL8, SMAD3, CANX, TNS3, RPL34, GALK2, ITGB5, CCNI, RNASE12, TYW1, LDHA, PSMD8, CDPF1, LURAP1L, SEMA3C, RPS6, ADI1, ITGA6, KTN1, SRSF3, SETX, ENO1,
RPS27A, MACF1, LRPPRC, ATP5F1A, GOLIM4, GNPTAB, MLEC, TM9SF3, TM7SF3, FAM168B, ATP2B1, ROBO1, DIAPH1, PDE7B, ZNF207, TRMT112, PDZD8, UQCRC2, CYB561, DKK1, RPL18, UBA2, ASAP1, R3HDM2, TMBIM6,
UBL4A, ARIH1, EIF5AL1, RRP7A, EIF3B, LIMD1, EPB41L2, RPS29, RPL21, HSD17B12, ZNF800, RPS16, SLC31A1, DDB2, EEF1D, RPS12, CYB5B, CYRIB, SYNGR2, RBBP7, RNF121, GNAI2, GCLC, FLNA, SEL1L,
ANKMY1, DST, XRCC5, UGDH, TASOR2, SERBP1, EIPR1, MKNK2, LCOR, IBTK, ETFA, MEGF8, CHD4, VKORC1L1, HSP90AB1, HSP90AA1, VWA8, AKR1B1, EIF4G1, RPL11, SBNO1, PARN, PCNX2, RORA, VPS72,
THADA, NFAT5, SIRT2, TRAM1, RAB10, CAP1, RACK1, SNX13, LRRK2, NRCAM, PCYOX1, ZRANB3, NRIP1, RPS23, TPI1, SH3PXD2A, ADNP, CLIC4, DDX27, HS2ST1, CD81, PRRC2C, CCNYL1, REV3L, TRIP12,
BAX, TRIM56, CUL3, RPLP1, SLC12A2, PLK1, RDH11, LRP1B, NXPE3, PA2G4, ARL15, LDAH, RPS9, SSR3, ASCC3, CAPZB, SEC63, RSL1D1, TCEA1, TPM2, IGFBP3, SH3KBP1, NOVA1, EMP3, MED12,
FDXR, HSPD1, KDELR1, RPS5, NSD3, ARL6IP1, CCT5, POLH, PSMB7, ATAD1, TAF3, ATP1B3, TUBB, RPL30, SCFD2, IARS1, KRT8, MAPK6, GPHN, EPRS1, PSMD1, MCFD2, DENND5B, LAMP1, SQSTM1,
EMC10, ATRX, UBE3D, PLD3, VAC14, POLR2L, DSG2, HIPK2, SLC4A7, KRT18, ABCG2, FAT1, RPL7A, S100A4, PHB2, APTX, TAOK1, TKT, IER3, PAPSS2, EIF2AK4, SSR4, HSDL2, ABTB3, GART,
RPS18, LRRFIP1, CCT4, SYT1, NOP53, CLDN2, PSAT1, ITFG1, SLC1A5, FTL, GPBP1, COL5A2, PUM3, SPECC1, PROC, PDIA6, NF1, MAGI2, RPS8, CALD1, DYNC1H1, TK1, BTN3A3, CCDC125, ZNF638,
YIF1B, SLC25A3, RPL7, TSPAN14, KRT7, TMEM106B, PPP1CC, ZMYND8, CNOT4, TXNRD1, NCOA3, RBM41, MPG, U2SURP, PRKAR2A, ATP6V1A, IMMP2L, MRPS25, MYCBP2, SFTPA2, ITPRID2, CLTC, SERPINE1

Down-regulated or lower (499):
INTS3, GARRE1, PRPSAP1, GINS1, GPRC5A, ERRFI1, UNK, MGST1, EML4, PRKCSH, SSR2, PDE8B, SMC6, UBOX5, GNE, PLEKHA7, SLF1, ATN1, CHKA, PAPPA, H4C3, FBXO11, KLHDC10, CTSD, GPCPD1,
EPHX1, OPHN1, TBC1D14, MLLT3, EIF3K, AKAP12, TGOLN2, ANKRD44, SERINC5, JMJD1C, DGCR2, FBXO46, TADA2A, FOSL1, TBC1D4, ANXA4, ASAP2, MAP2K5, ZNF765, SESTD1, LYN, ANKRD27, AFG2A, SIPA1L3, AVL9,
LSM14A, NCOA1, DCAF1, NFE2L2, TM4SF20, IFT43, PCLAF, C2CD5, RAD51B, MGAT5, PUM1, TFDP2, ARHGEF28, RBFOX2, MRPL1, PON2, PTK2, SRGAP1, FOXK1, GABRB3, HAT1, ARID1A, APPL2, EXOC6B, KANSL3,
HIP1, FYCO1, PDE4D, TENT2, PIGU, ATE1, ARHGAP42, CTCF, AGAP1, FAF1, CAMK1D, AOPEP, DOCK1, CEP192, GSTCD, PAWR, OPA3, JADE1, CEP112, ATOSA, NEDD4, KANSL1, ELF2, XRN1, KIF13A,
CHD1, WDPCP, DNAAF9, MCM7, JUP, AFF1, GOLM1, CBFA2T2, MYADM, RTTN, LTBP4, NDE1, DCAF6, NKTR, NCAPG, CNTN1, XPO7, PTPRG, CNKSR3, WIPF1, BIRC6, PLAUR, NPLOC4, GTF2I, ARHGEF2,
SPACA6, CACNA2D1, CRTC3, CEP78, CENPF, BICC1, URI1, GNB1, CCDC91, MCPH1, HERC4, YIPF4, RNF213, CRK, ABCC3, GALNT10, CEP128, WSB1, BASP1, KNL1, APP, RSPRY1, RBM39, ELOVL6, DPP8,
CLASP1, UNC13B, TOP6BL, SRSF4, ALDH1A1, RAD21, MZT2A, FOXP1, MAGI3, ATXN2, RICTOR, EVA1C, CTDSPL, SUSD1, KIAA1958, FAM193B, CSPP1, HNF1A, XIAP, PTGES3, YWHAZ, TOR1AIP2, XBP1, AKT3, SELENOO,
ALCAM, COPB1, EFNA5, AKAP13, ZNRF3, DOCK5, CELF1, KLHL5, MTUS1, MYLK, PTPRF, SNAP25, LUC7L, SIDT1, MKI67, CSTPP1, MAP4K3, PDLIM5, ABL2, CYBA, CP, WWOX, PARD3, RBPMS, MCM8,
MYO1E, XRCC2, KCNT2, TBC1D8, TPX2, ZCCHC7, TBC1D15, ECE1, TEAD1, GLIS3, CPSF6, STX8, SLC20A2, BCAT2, TTC28, ABHD3, ULK2, CMSS1, NT5C2, FANCL, MUC5B, GNAQ, TFPI, NFATC2IP, ADAMTS10,
PELI2, LARGE1, PLS3, PTPRK, INPP4B, PKP4, RFWD3, POLK, FGB, ATAD2, ABCC2, PTGR1, MPRIP, PPARG, PATJ, OSBP2, TLK2, TMC5, GPX2, UBE2H, MAP3K20, USP3, ARFGAP3, SP3, UTRN,
PHGDH, SLC9D1, DUSP5, ST6GAL2, ZBTB20, KANK1, POLA1, ASH1L, NCAPG2, ABCC4, GPR39, PDE3A, PSD3, GEN1, CNTLN, EGLN1, MACROD2, MAP3K8, LPP, CA12, SRGAP2, CRIM1, FN1, BRCA1, UBE2K,
MAP4K4, NEO1, ZSWIM6, BRCA2, BRAF, CDC42, WAC, GATAD2B, FBXL20, SMIM14, DHTKD1, PRKD2, TANK, CLMN, BCAS3, PALLD, ESCO2, ARHGAP26, C5, ZNF148, SLC22A3, MED13, SWAP70, RBMS1, MAP3K14,
TOPBP1, STK32B, PRKD1, RBM33, PDE4B, AVPI1, USP34, VPS13A, STK24, MAML3, SPIDR, IL6ST, STAT3, PILRA, NFIB, BTBD9, PTBP3, OGA, MIB1, SRSF10, MCU, NUSAP1, SH3RF1, MYO18A, RIN2,
NMT1, LMNB2, SLC38A9, IFNAR2, GRAMD1A, OSBPL9, RARRES1, PCSK6, MAP3K2, RASSF9, TCF12, TPM4, DHDDS, NQO1, SSH2, ROCK2, COP1, LPGAT1, FBXO17, SLC23A1, KNOP1, PPP6R2, ARHGAP24, MUC5AC, FGG,
RNF19A, WDFY3, CHD6, TOP2A, GAB2, CALU, ZC3H15, SHTN1, PDE8A, RMND5A, SLC25A16, LPAR1, ABI2, CENPK, DAPK1, ZCCHC10, AMIGO2, PRTG, SMG6, EXT1, CACNA1D, SHANK2, RAPH1, SEPTIN11, ARHGAP17,
PLD5, TAF15, FRMD3, GDNF, NSD2, SBF2, BMP6, PARVA, FAM114A1, AHI1, UACA, GPC6, VEZT, NCKAP5, SEPTIN9, SKIC3, AHCYL2, SVIL, WDR62, PLEKHA6, ELK4, NFIA, FILIP1, TP53, PCDH9,
PLA2R1, DIAPH2, ID1, KYNU, ANK3, AGFG1, THSD7A, CYP24A1, BCAS1, SNX24, SLC7A5, MYO9A, AP2A2, RHPN2, GOSR1, DIAPH3, CLIP4, POT1, SH3D19, FCHSD2, IGF1R, NUDCD1, CSGALNACT1, DICER1, ZFX,
PAN3, SOS2, SMARCC1, STIM1, PDE10A, LGR4, PRKCE, CDIN1, NRG1, RPTOR, SCMH1, RPS6KC1, SEPTIN6, INSR, CD2AP, EVL, PRICKLE2, SLC25A17, CLPTM1, PDS5A, HGSNAT, ARID1B, MEF2A, LPIN2, PIK3C2A,
GRN, FAM161A, MSRB3, HP1BP3, MPP3, GBE1, SGMS1, PACS1, PRR11, ABR, COL4A4, BRIP1, KIAA0319L, TP63, DPYSL2, LNX1, CPT1A, RSF1, CUX1, PRKCA, FANCC, PPP2R5C, PIK3C2B, LIMS1, SYNE2,
CACNG8, FGD6, ZMAT4, NFE2L1, TMEM245, SRPK2, GALM, PPP1R9A, VPS8, ABCC1, ASPM, ANKRD30A, ARHGAP11B, NBR1, CLCF1, NCOA2, HMGCS1, SLC25A37, PRELID2, LARP4B, TRIO, RGS3, MPZL1, POGZ
